Organism: Homo sapiens
Source: Enrichr library LINCS L1000 Chem Pert
Set type: genes differentially expressed after treatment with a drug or compound
Resource: https://clue.io/

Up-regulated or higher (88):
- AKAP13 (A-kinase anchoring protein 13)
- CACNA1G (calcium voltage-gated channel subunit alpha1 G)
- ST18 (ST18 C2H2C-type zinc finger transcription factor)
- ERBIN (erbb2 interacting protein)
- NPBWR2 (neuropeptides B and W receptor 2)
- TGFBR2 (transforming growth factor beta receptor 2)
- ARIH1 (ariadne RBR E3 ubiquitin protein ligase 1)
- IFI44L (interferon induced protein 44 like)
- ZNF783 (zinc finger protein 783)
- LETM1 (leucine zipper and EF-hand containing transmembrane protein 1)
- KDM4C (lysine demethylase 4C)
- TBC1D1 (TBC1 domain family member 1)
- KAZN (kazrin, periplakin interacting protein)
- MTMR7 (myotubularin related protein 7)
- TCFL5 (transcription factor like 5)
- APBA1 (amyloid beta precursor protein binding family A member 1)
- ID3 (inhibitor of DNA binding 3)
- IL16 (interleukin 16)
- GNG5 (G protein subunit gamma 5)
- PIP4K2B (phosphatidylinositol-5-phosphate 4-kinase type 2 beta)
- EPS8 (EGFR pathway substrate 8, signaling adaptor)
- EPS15 (epidermal growth factor receptor pathway substrate 15)
- DLEC1 (DLEC1 cilia and flagella associated protein)
- IER3IP1 (immediate early response 3 interacting protein 1)
- CALU (calumenin)
- GGCX (gamma-glutamyl carboxylase)
- LRP3 (LDL receptor related protein 3)
- MELK (maternal embryonic leucine zipper kinase)
- PMP22 (peripheral myelin protein 22)
- CNOT8 (CCR4-NOT transcription complex subunit 8)
- NOX4 (NADPH oxidase 4)
- KRT31 (keratin 31)
- CNOT3 (CCR4-NOT transcription complex subunit 3)
- EDA (ectodysplasin A)
- ITSN1 (intersectin 1)
- DYNC1LI2 (dynein cytoplasmic 1 light intermediate chain 2)
- MTCL1 (microtubule crosslinking factor 1)
- ANGPT2 (angiopoietin 2)
- CCDC85B (coiled-coil domain containing 85B)
- IL17RC (interleukin 17 receptor C)
- ARHGEF17 (Rho guanine nucleotide exchange factor 17)
- BIRC5 (baculoviral IAP repeat containing 5)
- CYLD (CYLD lysine 63 deubiquitinase)
- RETREG2 (reticulophagy regulator family member 2)
- KLK13 (kallikrein related peptidase 13)
- HSP90B1 (heat shock protein 90 beta family member 1)
- CAV1 (caveolin 1)
- ICAM2 (intercellular adhesion molecule 2)
- EPOR (erythropoietin receptor)
- IGHM (immunoglobulin heavy constant mu)
- CENPN (centromere protein N)
- PTMA (prothymosin alpha)
- HNRNPA3 (heterogeneous nuclear ribonucleoprotein A3)
- ITGB3 (integrin subunit beta 3)
- WSB1 (WD repeat and SOCS box containing 1)
- CACNA1I (calcium voltage-gated channel subunit alpha1 I)
- ECEL1 (endothelin converting enzyme like 1)
- TG (thyroglobulin)
- C11orf71 (chromosome 11 open reading frame 71)
- CCL17 (C-C motif chemokine ligand 17)
- CAV2 (caveolin 2)
- PPIA (peptidylprolyl isomerase A)
- ZNF586 (zinc finger protein 586)
- ESR1 (estrogen receptor 1)
- HILPDA (hypoxia inducible lipid droplet associated)
- NOL7 (nucleolar protein 7)
- AGR2 (anterior gradient 2, protein disulphide isomerase family member)
- AGER (advanced glycosylation end-product specific receptor)
- HAX1 (HCLS1 associated protein X-1)
- HUS1 (HUS1 checkpoint clamp component)
- CTRB2 (chymotrypsinogen B2)
- RGS9 (regulator of G protein signaling 9)
- COPZ1 (coat protein complex I subunit zeta 1)
- LAP3 (leucine aminopeptidase 3)
- CD44 (CD44 molecule (IN blood group))
- HBB (hemoglobin subunit beta)
- PTK2B (protein tyrosine kinase 2 beta)
- ADD3 (adducin 3)
- HSPH1 (heat shock protein family H (Hsp110) member 1)
- KAZALD1 (Kazal type serine peptidase inhibitor domain 1)
- EIF4ENIF1 (eukaryotic translation initiation factor 4E nuclear import factor 1)
- CDK10 (cyclin dependent kinase 10)
- DNAJC15 (DnaJ heat shock protein family (Hsp40) member C15)
- CCDC91 (coiled-coil domain containing 91)
- CRELD2 (CRELD disulfide isomerase 2)
- IL22RA1 (interleukin 22 receptor subunit alpha 1)
- ADCY9 (adenylate cyclase 9)
- DICER1 (dicer 1, ribonuclease III)

Down-regulated or lower (86):
- PLPP1 (phospholipid phosphatase 1)
- ACSL1 (acyl-CoA synthetase long chain family member 1)
- EHBP1 (EH domain binding protein 1)
- CYP2A7 (cytochrome P450 family 2 subfamily A member 7)
- DDX10 (DEAD-box helicase 10)
- RLBP1 (retinaldehyde binding protein 1)
- CTSE (cathepsin E)
- EML3 (EMAP like 3)
- COL11A1 (collagen type XI alpha 1 chain)
- NUP93 (nucleoporin 93)
- DHRS12 (dehydrogenase/reductase 12)
- ADCK2 (aarF domain containing kinase 2)
- STX4 (syntaxin 4)
- DOC2B (double C2 domain beta)
- FAM222B (family with sequence similarity 222 member B)
- ANKRD10 (ankyrin repeat domain 10)
- NTRK2 (neurotrophic receptor tyrosine kinase 2)
- DYRK1B (dual specificity tyrosine phosphorylation regulated kinase 1B)
- LCOR (ligand dependent nuclear receptor corepressor)
- CREB1 (cAMP responsive element binding protein 1)
- GDPD5 (glycerophosphodiester phosphodiesterase domain containing 5)
- DHRS2 (dehydrogenase/reductase 2)
- HEG1 (heart development protein with EGF like domains 1)
- BABAM2 (BRISC and BRCA1 A complex member 2)
- ACOX3 (acyl-CoA oxidase 3, pristanoyl)
- CCDC33 (coiled-coil domain containing 33)
- CRLF1 (cytokine receptor like factor 1)
- SPAG7 (sperm associated antigen 7)
- COMT (catechol-O-methyltransferase)
- HCN2 (hyperpolarization activated cyclic nucleotide gated potassium and sodium channel 2)
- DAG1 (dystroglycan 1)
- C1GALT1 (core 1 synthase, glycoprotein-N-acetylgalactosamine 3-beta-galactosyltransferase 1)
- ADD3 (adducin 3)
- PIGF (phosphatidylinositol glycan anchor biosynthesis class F)
- COPB2 (coat protein complex I subunit beta 2)
- HRH1 (histamine receptor H1)
- ELAVL4 (ELAV like RNA binding protein 4)
- PLSCR3 (phospholipid scramblase 3)
- DCP1A (decapping mRNA 1A)
- ATP6V0E1 (ATPase H+ transporting V0 subunit e1)
- FBXO38 (F-box protein 38)
- CD320 (CD320 molecule)
- PUM2 (pumilio RNA binding family member 2)
- PTK2 (protein tyrosine kinase 2)
- IQGAP1 (IQ motif containing GTPase activating protein 1)
- GP9 (glycoprotein IX platelet)
- DKK3 (dickkopf Wnt signaling pathway inhibitor 3)
- ABLIM1 (actin binding LIM protein 1)
- AHNAK (AHNAK nucleoprotein)
- LSM14A (LSM14A mRNA processing body assembly factor)
- BBS4 (Bardet-Biedl syndrome 4)
- ABHD4 (abhydrolase domain containing 4, N-acyl phospholipase B)
- NGRN (neugrin, neurite outgrowth associated)
- PSMC6 (proteasome 26S subunit, ATPase 6)
- PLCB3 (phospholipase C beta 3)
- GTSE1 (G2 and S-phase expressed 1)
- ICAM1 (intercellular adhesion molecule 1)
- WASHC5 (WASH complex subunit 5)
- BTG3 (BTG anti-proliferation factor 3)
- DNAI2 (dynein axonemal intermediate chain 2)
- SORBS3 (sorbin and SH3 domain containing 3)
- DHRS9 (dehydrogenase/reductase 9)
- ATP2B2 (ATPase plasma membrane Ca2+ transporting 2)
- CYP2A6 (cytochrome P450 family 2 subfamily A member 6)
- CRB1 (crumbs cell polarity complex component 1)
- CLINT1 (clathrin interactor 1)
- ABCF1 (ATP binding cassette subfamily F member 1)
- C14orf93 (chromosome 14 open reading frame 93)
- AP3S2 (adaptor related protein complex 3 subunit sigma 2)
- RAB21 (RAB21, member RAS oncogene family)
- HES1 (hes family bHLH transcription factor 1)
- TPGS2 (tubulin polyglutamylase complex subunit 2)
- GPER1 (G protein-coupled estrogen receptor 1)
- HHEX (hematopoietically expressed homeobox)
- DCPS (decapping enzyme, scavenger)
- ATF6 (activating transcription factor 6)
- CCDC40 (coiled-coil domain 40 molecular ruler complex subunit)
- JMJD6 (jumonji domain containing 6, arginine demethylase and lysine hydroxylase)
- NPRL3 (NPR3 like, GATOR1 complex subunit)
- IL6ST (interleukin 6 cytokine family signal transducer)
- ASGR2 (asialoglycoprotein receptor 2)
- FOXG1 (forkhead box G1)
- DEPDC5 (DEP domain containing 5, GATOR1 subcomplex subunit)
- ARHGAP32 (Rho GTPase activating protein 32)
- YRDC (yrdC N6-threonylcarbamoyltransferase domain containing)
- F7 (coagulation factor VII)

Set: CPC006 NCIH1836 6H-menadione-10.0
